Set: GSE217071_3_v_0_ythdf2_mouse
Species: Mus musculus (genes given as human orthologs)
Database: Harmonizome dataset RummaGEO Gene Perturbation Signatures
Description: yc5 oe ctr 24h cell line gc1 spermatogonia cells ythdf2 ko time 24 h vs yc5 oe setdb1 24h cell line gc1 spermatogonia cells ythdf2 kooe time 24 h (RummaGEO, )
Study: GSE217071
Link: https://rummageo.com/term-search?q=GSE217071
Set type: gene perturbation
Association: gene-gene perturbation associations by differential expression of genes across RNA-seq samples from NCBI GEO
Measurement: gene expression by RNA-seq

Increased expression (1183):
AARS2, ABCA1, ABCC5, ABHD2, ABHD8, ABL1, ABLIM1, ACAA2, ACACA, ACAT1, ACBD5, ACIN1, ACLY, ACR, ACSS2, ACTA2, ACTG1, ACTN1, ACTN4, ACTR1A, ACTR2, ACTR8, ADA, ADAM19, ADAMTS1,
ADAMTS5, ADAMTS6, ADCY7, ADGRA3, ADGRF4, ADGRG2, ADGRL1, ADK, AFDN, AGPAT3, AK1, AKAP13, AKAP8, AKT1, ALDH16A1, ALDH3A1, AMPD2, ANAPC4, ANGPTL7, ANKRD13A, ANKRD16, ANKRD35, ANKRD44, ANKRD52, ANLN,
ANO6, ANO8, ANXA1, ANXA11, ANXA5, AOPEP, AP1M1, AP1S1, AP2S1, AP3M1, AP3S1, APAF1, APBB2, APOBR, AQR, ARB2A, ARCN1, ARF1, ARF3, ARF4, ARFGAP1, ARFIP2, ARGLU1, ARHGAP1, ARHGAP11A,
ARHGAP18, ARHGAP21, ARHGAP31, ARHGAP35, ARHGEF1, ARHGEF17, ARHGEF18, ARHGEF19, ARHGEF5, ARID4B, ARL5A, ARL6IP4, ARLN, ARPC1A, ARRB1, ARSJ, ASPM, ATAT1, ATG9B, ATP2B4, ATP8B2, ATRX, AURKB, AXL, BACE1,
BAIAP2L1, BAK1, BASP1, BAZ1A, BAZ1B, BCAR1, BCAR3, BCLAF1, BDNF, BGLAP, BGN, BIRC6, BMP1, BMP2, BNC1, BOD1L1, BOP1, BPTF, BRD7, BRD9, BRF2, BRWD3, BTG2, BUB3, BUD23,
BYSL, C1D, C1QTNF6, C6orf120, C6orf62, CA5B, CALD1, CALM3, CALR, CAMK2D, CAMK2G, CAPN1, CAPN2, CAPN5, CAPNS1, CAPZA1, CASP3, CASTOR2, CAV1, CAVIN1, CAVIN2, CBFA2T2, CBL, CBS, CBX5,
CC2D1A, CCDC124, CCDC184, CCDC80, CCDC9, CCDC9B, CCN1, CCN2, CCND1, CCNE1, CCNF, CCNG1, CCNL2, CCT3, CD109, CD24, CD248, CD276, CD2AP, CD44, CDC42, CDC42BPB, CDC42BPG, CDC7, CDCA2,
CDK11B, CDK13, CDK16, CDK2AP1, CDKL5, CDKN1A, CDKN2C, CDR2, CEMIP2, CENPA, CENPC, CENPE, CENPF, CEP152, CEP164, CEP250, CERK, CETN3, CFAP36, CFL1, CGNL1, CHAF1A, CHD6, CHD8, CHERP,
CHKB, CHM, CHMP4C, CHN2, CHP1, CHPF2, CHST12, CHSY1, CIC, CIP2A, CKAP2, CKAP2L, CKAP4, CKAP5, CLASP1, CLCN4, CLIC1, CLIP2, CLIP3, CLOCK, CLPTM1L, CLSPN, CLTB, CNN2, CNOT6,
CNOT7, COBLL1, COL1A2, COL3A1, COL4A1, COL5A2, COL8A1, COMMD2, COMMD5, COPA, COPB2, COPZ1, CORO1C, COX15, COX5A, COX6B1, CPPED1, CREB3L2, CRELD2, CRIP1, CRNKL1, CRY1, CSNK1E, CSRP2, CTNNBIP1,
CTR9, CTSF, CTTN, CUL7, CWC27, CXXC5, CYFIP1, CYP51A1, CYRIB, CYTH3, DAB2, DAG1, DAP, DAPK2, DAPK3, DBN1, DCAF11, DCAF13, DCBLD2, DCHS2, DCXR, DDAH1, DDB1, DDHD1, DDIAS,
DDX17, DDX23, DDX24, DDX39A, DDX3X, DDX46, DDX49, DEF8, DENND3, DENND5A, DEPDC1, DEPDC5, DES, DGKQ, DHCR24, DHCR7, DHX16, DHX29, DHX30, DHX32, DHX38, DHX9, DICER1, DIDO1, DKC1,
DLG5, DLST, DMAP1, DMPK, DMXL1, DNAJA1, DNAJB1, DNAJB11, DNAJB4, DNAJC11, DNM2, DNMBP, DNMT1, DNPEP, DNTTIP1, DOCK1, DOCK7, DPCD, DPP3, DPY19L3, DSEL, DSTN, DUSP1, DUSP6, DYRK2,
DZIP1L, E2F8, ECE1, ECI2, ECM1, ECT2, EDC4, EDEM3, EDN1, EDN2, EFCAB14, EFHD2, EFNA4, EFNB2, EGLN2, EHD1, EHD2, EHMT2, EI24, EIF2AK2, EIF3B, EIF3L, EIF4EBP2, EIF4ENIF1, EIF4G1,
EIF4H, EIF5A2, EIF5B, ELK3, ELMO2, ELOA, ELOVL6, EME1, EMILIN1, EML3, EMP1, EMP3, ENPP4, ENTPD7, EPAS1, EPHA4, EPS8L2, ERC1, ERCC2, ERCC4, ERCC5, ERCC6L, ERGIC1, ESS2, ESYT2,
ETV4, EVC, EVC2, EVI5L, EWSR1, EXOC3, EXOC4, EXOSC10, EXT1, EYA2, EZR, FADS2, FAM107B, FAM111A, FAM114A1, FAM20A, FAM20C, FAM216A, FAM91A1, FANCA, FANCI, FAR1, FARSA, FASN, FBLIM1,
FBLN1, FBXL19, FBXO28, FBXO3, FBXO34, FBXO9, FBXW8, FBXW9, FDFT1, FEN1, FGD3, FGF18, FGF5, FHDC1, FHL1, FHOD1, FHOD3, FIG4, FILIP1L, FIP1L1, FLII, FLNA, FMN1, FMR1, FNBP1L,
FNBP4, FRMD4B, FRMD5, FRMD6, FRMD8, FRYL, FSCN1, FSTL1, FTSJ3, FXYD1, FXYD5, G3BP2, G6PD, GADD45G, GALE, GALNT18, GALR1, GARRE1, GAS1, GASK1B, GATM, GBF1, GCN1, GCNT1, GDA,
GFM1, GFOD1, GFPT1, GGA2, GGACT, GGPS1, GJA1, GJB3, GJB4, GJB5, GLRX, GLUL, GMNN, GMPPB, GMPR, GNB2, GNGT2, GOLGA4, GOLGA7, GOLIM4, GON4L, GORAB, GPKOW, GPM6A, GPR161,
GRHL3, GRIK5, GSN, GSR, GSS, GTF2F1, GTF3C1, GTSE1, GULP1, H3C1, HAT1, HDAC7, HDGF, HDGFL2, HDLBP, HECTD1, HEG1, HELZ2, HERC3, HEXIM1, HIPK2, HIRA, HMGCR, HMGCS1, HMGN5,
HNRNPA1, HNRNPAB, HNRNPD, HNRNPDL, HNRNPH1, HNRNPH2, HNRNPL, HNRNPUL1, HOOK3, HOXB3, HPS5, HRAS, HS6ST1, HSD17B4, HSD17B7, HSP90AA1, HSP90B1, HSPA12A, HSPA8, HSPBP1, HTRA4, HUWE1, HYOU1, IDE, IDH1,
IDI1, IFIH1, IFT22, IFT70B, IL18BP, IL22RA1, IL4R, ILDR2, ILF2, ILK, IMPA1, INCENP, INF2, INKA2, INPPL1, INSIG1, INTS1, INTS2, INTS8, IRF7, IRGQ, IRS1, ITPRIPL1, IVD, JAK1,
JAK2, JPT1, KATNB1, KBTBD8, KCNAB3, KCTD17, KDM2B, KHDRBS1, KIAA0040, KIAA0513, KIAA0825, KIAA1671, KIAA2013, KIF13A, KIF14, KIF20A, KIF20B, KIF23, KIF2C, KIF3A, KIF4A, KIF7, KITLG, KLC1, KLHL30,
KNOP1, KPNA1, KPNA6, KRT6A, KRT8, LAMC2, LASP1, LBH, LCA5, LDHA, LDLR, LDLRAP1, LENG1, LFNG, LGALS3BP, LGALS9, LGR6, LHFPL1, LIMA1, LIN7C, LMNA, LMNB2, LOXL3, LPAR1, LPCAT2,
LPIN1, LRP8, LRRC45, LRRC59, LSM6, LTBP1, LUC7L2, LUC7L3, LURAP1L, LUZP1, LY6E, LZTS3, MACIR, MACROH2A1, MAGED1, MAGED2, MAGEE1, MAN2A1, MAN2B1, MANF, MAP1A, MAP2K7, MAP3K11, MAP3K20, MAP3K7,
MAP4K4, MAPK9, MAPRE1, MAPRE2, MARCKSL1, MARK2, MAST4, MAX, MBNL1, MBOAT1, MCF2L, MCM5, MCRS1, MDH1, MDM2, MED14, MED24, MEDAG, MELK, MEN1, METAP1, METAP2, MEX3A, MGAT3, MIB1,
MICAL2, MIDN, MKI67, MLEC, MLF2, MLXIPL, MMP14, MMP15, MMP17, MMP2, MOB3A, MORF4L2, MOSMO, MPRIP, MRAS, MRPL11, MRPL18, MRPL48, MRS2, MSH6, MSMO1, MSN, MTFR1L, MTHFD2L, MTOR,
MTREX, MVD, MXD3, MXD4, MYBL1, MYCBP2, MYD88, MYEF2, MYH9, MYO10, MYO1E, MYO5A, MYO9B, MYOF, NAA15, NACC1, NAV2, NCAPD2, NCAPD3, NDE1, NDRG3, NDUFAF1, NDUFC2, NDUFS1, NELFE,
NES, NET1, NF2, NFE2L3, NFIC, NGDN, NHERF1, NID2, NISCH, NKAIN4, NKAP, NKX2-5, NLGN2, NONO, NPTN, NQO1, NR4A1, NRDE2, NSDHL, NSFL1C, NSMCE1, NSMCE3, NSMF, NTN4, NUAK1,
NUDC, NUMA1, NUP98, NXF1, NXN, OAF, OBSL1, OCIAD2, OGFR, OLFML2B, OLR1, OPA3, OSBPL3, OSBPL5, OTUD7B, PABPN1, PAF1, PAFAH1B2, PAK3, PALLD, PAPSS1, PAQR7, PARP9, PARVA, PBX1,
PCDH7, PCLAF, PCNX3, PCYT1A, PDCL, PDCL3, PDGFC, PDLIM5, PDLIM7, PDZD4, PDZRN3, PEAK1, PERP, PFKM, PGD, PGM1, PHLDB1, PHLDB2, PHRF1, PHTF2, PIMREG, PITPNA, PJA1, PJA2, PKIG,
PKN1, PKP3, PLCG1, PLEKHA3, PLEKHG2, PLEKHH2, PLEKHN1, PLK1, PLPP1, PLS3, PLXNA2, PLXNB3, PMEPA1, PMPCB, PNISR, PNMA5, PNN, PNO1, POLR2B, POLR3K, POMGNT1, POMGNT2, POP1, PPA1, PPEF1,
PPP1R12B, PPP1R18, PPP1R9B, PPP2R1A, PPP2R5D, PPP4C, PQBP1, PRAF2, PRC1, PRDM10, PRELP, PRKAR1A, PRKAR2A, PRP4K, PRPF31, PRPF38A, PRPF39, PRPF40A, PRR14, PRRC2A, PRRX1, PRSS23, PSMA1, PSMA2, PSMB2,
PSMC1, PSMC4, PSMC5, PSMD1, PSMD13, PSME4, PSRC1, PSTPIP2, PTBP2, PTEN, PTGFRN, PTGS2, PTK2, PTOV1, PTPN1, PTPN9, PURB, PXDC1, PYM1, QARS1, R3HDM4, RAB13, RAB1A, RAB31, RAB4B,
RAC1, RACGAP1, RAD21, RANBP10, RAPGEF1, RAPH1, RASA1, RASAL2, RASSF2, RBBP6, RBM19, RBM3, RBM33, RBM42, RBM8A, RBX1, RDH11, REC114, RFC5, RFX7, RIPK3, RNASE4, RNF10, RNF145, RNF169,
RNF225, RNF26, RNFT2, RNPS1, RPL36AL, RPS27A, RPS6KA4, RPS6KB1, RPS6KB2, RRAD, RRBP1, RRM1, RRM2, RRP12, RRP8, RSRC1, RTF1, RTP4, S100A11, S100A16, S100A4, SANBR, SAR1A, SART1, SART3,
SAV1, SBSN, SC5D, SCAF1, SCAF11, SCAF4, SCARA3, SCARA5, SCOC, SCP2, SDC4, SEC22B, SEC23A, SEC23B, SEC24C, SEC24D, SECISBP2L, SELENOI, SELENOO, SELENOS, SEMA3D, SEMA4B, SENP1, SEPTIN7, SEPTIN9,
SERP1, SESN3, SESTD1, SETD1A, SETD7, SETDB1, SF3A1, SF3B2, SF3B3, SFPQ, SFSWAP, SFXN3, SGSM1, SH3BP5L, SH3PXD2A, SH3RF2, SHANK2, SHISA8, SHPRH, SHROOM3, SIDT2, SIPA1L3, SKIC2, SKP1, SKP2,
SLC25A23, SLC25A3, SLC25A5, SLC35A4, SLC39A10, SLC4A4, SLC6A6, SLTM, SMARCA4, SMARCC1, SMARCC2, SMARCD1, SMPD3, SMPD4, SNAP23, SNCG, SND1, SNN, SNRNP200, SNRNP40, SNRNP70, SNRPA1, SNTA1, SNTB2, SNX17,
SNX4, SOD3, SON, SORBS3, SP100, SPAG5, SPAG7, SPATS2L, SPC24, SPECC1, SPON2, SQLE, SRCAP, SREBF2, SREK1, SRP68, SRRM1, SRRT, SRSF1, SRSF10, SRSF11, SRSF2, SRSF3, SRSF4, SRSF6,
SRSF7, SRSF9, SSR1, ST3GAL1, ST3GAL2, ST3GAL3, ST6GALNAC3, STARD13, STARD4, STAT1, STIL, STIP1, STK38, STMN1, STMN4, STON1, STX12, STX4, SUDS3, SUMO1, SUPT7L, SURF4, SUV39H1, SYTL1, SYVN1,
TAF1, TAF1D, TAOK2, TBC1D1, TBC1D22A, TBC1D23, TBCB, TBCD, TCERG1, TCIRG1, TCP1, TCTN2, TEAD2, TEK, TESK1, TFDP1, TGFBR2, THBS1, THOC3, THRAP3, TIMP3, TIPIN, TJP2, TK1, TM4SF1,
TM9SF3, TMED7, TMEM184B, TMEM63B, TMEM72, TMEM9B, TMSB4X, TNFAIP3, TNFRSF21, TNNI1, TNRC18, TNS1, TNS3, TOMM40L, TOP1, TOP2A, TOP2B, TOPBP1, TP53BP1, TP53INP1, TPCN1, TPM1, TPM3, TPP2, TPST1,
TPX2, TRABD, TRAF3, TRAF7, TRAFD1, TRAM1, TRAPPC1, TRAPPC11, TRAPPC3, TRIB1, TRIM2, TRIM28, TRIOBP, TRIP11, TROAP, TRPC4AP, TRPV4, TSC2, TSG101, TSLIG3A, TSPAN9, TSSC4, TTBK2, TTYH3, TUBA1A,
TUBA1B, TUBA1C, TUBB2A, TUBB4B, TUBB6, TUBGCP3, TUFM, TUFT1, TUT7, TVP23A, TWF1, TXLNA, TXLNG, TYMS, U2AF1, U2AF2, U2SURP, UACA, UBA5, UBA7, UBAP2L, UBE2L6, UBE2M, UBE2N, UBE2V1,
UBE4A, UBR1, UCP2, UFM1, UGDH, UHRF1, UNC45B, UPF3A, UQCRC2, USO1, USP47, USP48, USP5, USP7, UTP3, UXS1, VCAM1, VCL, VCP, VEGFD, VGLL3, VIRMA, VPS36, VPS51, VTI1B,
WBP1L, WDR1, WDR26, WDR6, WSB2, WTIP, XAF1, XRN2, YKT6, YME1L1, YWHAE, ZBTB45, ZC3H14, ZC3H18, ZC3H7A, ZC3H7B, ZCCHC4, ZDHHC16, ZDHHC20, ZFC3H1, ZFP57, ZMAT2, ZMAT3, ZMIZ2, ZMYND11,
ZNF207, ZNF354A, ZNF579, ZNF668, ZNF687, ZNF771, ZRANB2, ZWINT

Decreased expression (1247):
AARS1 ABCD3 ABCE1 ABHD5 ABRAXAS1 ACACB ACAD10 ACADL ACP2 ACP6 ADAD2 ADAMTS9 ADD3 ADH7 ADIPOR1 ADIPOR2 ADM2 ADNP ADPRH ADSS2 AEBP1 AFAP1 AFAP1L2 AFF1 AFF4
AFTPH AGAP1 AGFG1 AGPAT2 AHNAK2 AIG1 AJUBA AKAP1 AKAP10 AKAP12 AKNA AKR7A2 ALCAM ALDH18A1 ALDH1L2 ALDH6A1 ALDOA ALDOC ALG1 ALG10 ALKBH3 ALKBH5 AMACR AMFR ANAPC16
ANGEL1 ANGEL2 ANGPTL4 ANGPTL6 ANK2 ANKH ANKRD1 ANKRD11 ANKRD37 ANKRD46 ANKS6 ANO10 ANP32B ANPEP ANTXR1 ANXA7 AP3D1 AP5B1 AP5S1 AP5Z1 APBA1 APLP1 APTX AQP3 ARHGDIB
ARHGEF10 ARHGEF2 ARID5A ARL14EP ARL4C ARL8A ARL8B ARPC1B ARPC5L ARRB2 ARRDC4 ARSA ASAH1 ASDURF ASNS ATF3 ATF4 ATF5 ATF6 ATG12 ATG13 ATG4B ATG7 ATP2B1 ATP5PD
ATP6AP1 ATP6V0A1 ATP6V0B ATP6V0D1 ATP6V1A ATP6V1F ATP6V1G1 ATP6V1H ATRAID ATXN2L AUH AVL9 BABAM2 BAG2 BAHCC1 BBX BCAT1 BCL2 BCL2L11 BCL3 BCLAF3 BCOR BHLHE40 BICRAL BID
BIVM BLTP3A BNIP3 BNIP3L BPIFA1 BRD2 BRI3 BRI3BP BRIP1 BSG BTAF1 BTBD9 BTG1 C12orf57 C14orf93 C18orf54 C1orf35 C20orf204 C2CD5 C2orf76 C5orf22 C5orf24 C5orf63 C6 C7orf25
C8orf82 C9orf72 CA12 CA6 CAB39 CACNB1 CALB1 CALB2 CALCOCO1 CAMK1D CAMSAP2 CANT1 CAPRIN1 CARHSP1 CARS1 CASP2 CBX2 CBX4 CCDC137 CCDC47 CCDC51 CCN4 CCND2 CCNG2 CCNK
CCT4 CD34 CD47 CD63 CD68 CD82 CDC42SE2 CDCA7 CDH4 CDK10 CDK20 CDKN1B CDPF1 CEBPB CEBPG CEP162 CEP83 CERS6 CGGBP1 CHAC1 CHAF1B CHCHD10 CHCHD5 CHD2 CHI3L1
CHKA CHTF8 CIART CLCN3 CLCN7 CLIC4 CLIC5 CLN5 CLSTN2 CMTM3 CMTR2 CNBP CNIH1 CNNM2 CNNM4 CNOT12 CNOT3 CNPPD1 CNPY2 CNST CNTNAP1 COASY COG4 COL4A5 COPG2
COPS7A COQ9 CP CPOX CPT2 CRBN CREBL2 CREBRF CRELD1 CRIM1 CRIP2 CRLS1 CRY2 CRYZL1 CSF1 CSNK1A1 CTDSP1 CTDSP2 CTH CTNS CTSA CTSB CTSC CTTNBP2NL CXADR
CXCL16 CYB561A3 CYB5R1 CYBA CYP1B1 CYP2S1 D2HGDH DAB1 DARS1 DBP DCAF12 DCN DCP1B DCP2 DDI2 DDIT3 DDIT4 DDR2 DDX18 DDX59 DECR1 DECR2 DELE1 DENND4A DESI1
DESI2 DGAT2 DGKD DGKE DGUOK DHRS7 DHRS7B DHRS9 DHX37 DHX40 DIABLO DIPK2A DLC1 DLG1 DMXL2 DNAJA3 DNAJB9 DNAJC5B DNAJC7 DNAL4 DNTTIP2 DOCK11 DONSON DOP1B DPF2
DPP7 DPYSL3 DTNA DUS4L DUSP4 DYNLT2 EAF1 EDEM1 EEF2 EEF2K EEF2KMT EFEMP1 EFNA1 EGLN3 EIF1AD EIF4EBP1 ELF2 ELOVL1 EMC3 ENDOV ENO2 ENPP5 EP300 EPC2 EPG5
EPRS1 ERLIN1 ERN1 ERO1A ESYT1 ETF1 ETS2 ETV5 EXOSC1 EXOSC4 EXTL1 EZH1 FAAP20 FADS3 FAM114A2 FAM135A FAM162A FAM171B FAM181A FAM219A FAM76A FANCD2OS FARSB FASTKD1 FBF1
FBLN5 FBXL2 FBXL20 FBXO32 FCN1 FEM1B FERRY3 FEZ2 FGF21 FH FIBCD1 FKBP4 FLCN FLRT2 FLT4 FN1 FNIP1 FNIP2 FOXD1 FOXF1 FOXJ3 FOXK1 FOXO1 FOXO3 FOXRED2
FSAF1 FSTL3 FTH1 FTL FUCA2 FUOM FYN FYRD1 GAA GABARAP GABARAPL1 GABPB2 GADD45A GAK GALM GAPDH GARS1 GBX1 GCC1 GCH1 GDNF GFY GGCX GGNBP2 GHITM
GIT1 GLA GLCE GLG1 GLIPR2 GLMP GNA13 GNG5 GNL3 GNPDA1 GNS GOT1 GPAT3 GPBP1 GPBP1L1 GPCPD1 GPR137C GPR146 GPR179 GPR19 GPR35 GPT GPT2 GPX4 GRHL2
GRINA GRN GSDME GTPBP2 GTPBP6 GTPBP8 GYG1 GYS1 H1-0 H1-10 H1-2 H2AC25 H3-3B HACL2 HAGH HARBI1 HAUS4 HAX1 HBP1 HBS1L HCST HDAC11 HDAC4 HEATR4 HEBP1
HERPUD1 HEXA HEXB HEXD HGS HGSNAT HHIPL1 HIF1A HIGD1A HIKESHI HILPDA HIPK1 HIVEP1 HK2 HLCS HMOX1 HNRNPF HNRNPU HOXB9 HPS4 HS1BP3 HS3ST5 HSPA9 HSPB8 HVCN1
IARS1 IARS2 IER2 IER3 IFI30 IFNAR1 IFNGR2 IFRD1 IFT172 IGDCC4 IGSF8 IL10RB IMP4 IMPACT ING2 INIP INO80 INPP5B INSR INTS11 INTS6L IRAK2 IRAK3 IRF1 ITFG1
ITFG2 ITGA5 ITGB5 ITPK1 ITPR1 ITPR2 ITPRIP JAG2 JCAD JDP2 JOSD1 JUN JUNB KCNN4 KCTD11 KDM3A KDM4A KDM5A KDM5B KDM6B KDSR KHNYN KIAA0319L KIAA1614 KICS2
KIDINS220 KIF21B KIZ KLF10 KLF11 KLF13 KLF15 KLF17 KLF3 KLF4 KLF5 KLF7 KLF9 KLHDC1 KLHDC2 KLHL21 KLHL24 KMT5B KNTC1 KRCC1 KRT19 KYAT1 LACTB2 LAMA5 LAMP1
LAMP2 LANCL2 LCN2 LDHD LDLRAD3 LEPROTL1 LETM2 LGALS8 LHFPL2 LINS1 LITAF LMBRD1 LMO4 LMO7 LMTK2 LONP1 LONRF1 LPGAT1 LPL LRATD2 LRFN4 LRRC75B LRRC8D LSR LYPD1
LYRM2 M6PR MAFF MAFG MAML1 MAN2B2 MAP1B MAP1LC3B MAP3K1 MAPK1 MAPK8IP3 MAPKAPK2 MARCHF6 MARCHF8 MARCKS MARS1 MAT1A MBD4 MBTPS1 MCM2 MCM4 MCM6 MCM8 MCOLN1 MCRIP1
MDC1 MDFIC MED8 MEF2A MEI4 MFSD1 MFSD11 MFSD6 MGST1 MIB2 MIF4GD MIMS1 MMACHC MMP11 MMP28 MNT MOB1A MOCS1 MORC4 MOSPD1 MRC2 MRM1 MROH1 MRPL1 MRPL24
MRPL9 MRPS31 MSLN MTCL1 MTERF3 MTFR1 MTHFD1L MTHFD2 MTHFR MTM1 MTMR3 MTNR1B MTURN MUS81 MXI1 MYC MYH4 MYO1D N4BP2L1 NAA50 NAB2 NABP1 NAGA NAGK NAGLU
NAMPT NAPA NARF NARS1 NAT9 NATD1 NBR1 NCAM1 NCBP2 NCKIPSD NDC80 NDRG1 NDUFV3 NECAP1 NEDD4L NEK1 NEMP1 NEMP2 NEURL4 NFE2L1 NFIB NFIL3 NFKB2 NFU1 NFX1
NGRN NHLRC3 NHSL3 NIBAN1 NIT1 NOL4 NOL8 NOP14 NOP58 NOS2 NPC1 NR1D1 NR1D2 NR3C1 NRP2 NSUN3 NUB1 NUP188 NUP50 NUPR1 ODC1 OGA OGG1 OGT OPTN
OR2K2 ORC5 ORMDL3 OS9 OSBPL2 OSBPL6 OSBPL9 OSER1 OSGIN2 OSMR OTUB2 OTUD4 OXA1L P2RX4 P3H4 P4HA2 P4HB PABPC1 PABPC4 PACS2 PAIP2 PALM PAQR3 PASK PAWR
PBXIP1 PCBP1 PCBP2 PCED1A PCGF2 PCGF5 PCK2 PCNX4 PCTP PDCD2 PDCD4 PDGFRB PDK1 PDPN PDPR PDRG1 PDZD8 PER1 PEX26 PFKP PGK1 PHB2 PHF10 PHF21A PHF23
PHGDH PI4KA PIGL PIGN PIGS PIGV PIGW PIM3 PIP4K2C PITHD1 PITRM1 PKHD1L1 PKNOX1 PLA2G6 PLAT PLD2 PLEC PLEKHA5 PLEKHH3 PLIN2 PLIN3 PLK3 PLPP2 PLXDC1 PLXNA1
PLXNB2 PLXND1 PMP22 PNKP PNPLA8 PNRC1 PODXL POFUT4 POLR1A POLR1F POLR2A POLR2E POLR3H PPFIBP1 PPIP5K2 PPP1R15A PPP1R15B PPP2R5A PPP3CA PPP4R2 PRDM4 PRDX5 PREP PRG4 PRIMPOL
PRKAB1 PRKAB2 PRKX PRMT3 PRMT7 PRPH PRPSAP1 PRR30 PRUNE2 PSAP PSAT1 PSMD8 PSPH PTCHD3 PTGR3 PTGS1 PTP4A1 PTPN12 PTPN13 PTPRF PTPRN PTRH1 PTS PTX3 PURA
PWP1 PWP2 PYCR1 PYGB QSOX2 RAB11FIP3 RAB11FIP5 RAB22A RAB28 RAB33B RAB34 RAB3GAP1 RAB40C RABEPK RAD23B RAD51C RAD52 RAD9A RAI14 RAP1GAP2 RAP1GDS1 RARS1 RASGEF1A RASSF1 RASSF8
RB1 RBBP5 RBFOX2 RBL1 RBM18 RBM22 RBM39 RBM4 RBPJ RBPMS RBSN RCC2 RCL1 RCOR2 RDH10 RDH5 RDM1 RECQL4 REEP6 RELB RENBP REPS1 RERE RETREG1 RETREG2
RETREG3 RFESD RHBDD1 RHBDL3 RHEB RHOBTB1 RHOQ RIC8A RIN1 RIPK2 RIPOR1 RMND5A RND1 RNF13 RNF157 RNF185 RNF213 RNF44 RORA RPIA RPL12 RPL23 RPP38 RPP40 RPS20
RPS6KA2 RRAGC RRAS RRM2B RRP1B RSAD1 RSAD2 RSRC2 RSRP1 RUSC2 RYBP SARS1 SCPEP1 SDE2 SEC62 SEL1L SEL1L3 SELENOP SELENOW SEMA3B SEPSECS SEPTIN10 SEPTIN8 SERINC1 SERINC3
SERTAD2 SESN2 SF3B4 SFT2D2 SFXN1 SGCB SGMS2 SGPL1 SGSH SH3BP2 SH3RF1 SH3TC2 SHF SHMT2 SHPK SIAH2 SIK1 SIKE1 SIL1 SINHCAF SIRAL1 SLC12A2 SLC16A1 SLC16A10 SLC16A3
SLC17A5 SLC18A1 SLC19A1 SLC1A4 SLC1A5 SLC20A1 SLC23A2 SLC25A19 SLC25A25 SLC25A33 SLC25A39 SLC25A40 SLC2A1 SLC30A1 SLC30A4 SLC35F5 SLC35H1 SLC37A3 SLC37A4 SLC38A1 SLC38A2 SLC38A7 SLC3A2 SLC41A1 SLC43A3
SLC45A3 SLC4A3 SLC50A1 SLC5A6 SLC61A1 SLC6A9 SLC7A1 SLC7A11 SLC7A5 SLC9A9 SLF2 SLIT3 SLU7 SMCR8 SMG5 SMIM10L1 SMIM10L2A SMIM19 SMOX SMTNL2 SMYD2 SNAI2 SNX32 SNX33 SNX5
SOAT1 SOAT2 SOCS2 SOCS4 SORCS3 SORD SPART SPATA2 SPG11 SPG21 SPNS1 SPOP SPRING1 SPTAN1 SQOR SQSTM1 SRD5A3 SRGAP2 SRPRA SS18L2 SSBP3 STAM STARD5 STAT6 STBD1
STEAP1 STEAP2 STK11IP STK40 STOML1 SUN1 SUN2 SURF1 SUSD6 SWAP70 SYMPK SYNGR2 TAB2 TAF15 TAF5L TAF6 TARS1 TBC1D15 TBC1D20 TBC1D24 TBC1D31 TBC1D9B TBL1XR1 TBPL1 TCOF1
TCTA TDG TENM3 TEP1 TET3 TEX264 TFAM TFCP2L1 TGFA TGFB1 TGFBR1 TGFBRAP1 TGIF1 THAP2 THEM4 THUMPD3 TIGAR TIMM8A TIMMDC1 TIMP2 TINAGL1 TIPARP TLCD3A TLE3 TLK2
TLN1 TM9SF2 TMBIM1 TMCC3 TMEM106B TMEM106C TMEM11 TMEM120B TMEM140 TMEM150A TMEM168 TMEM176B TMEM177 TMEM185B TMEM209 TMEM260 TMEM268 TMEM35B TMEM59 TMEM86A TMEM8B TMPRSS3 TMT1B TMX2 TNFAIP2
TNFRSF1A TNFRSF1B TNFSF15 TNIP1 TNPO2 TNRC6C TNS2 TOB2 TOLLIP TOM1L1 TOMM5 TOR3A TPBG TPD52L2 TPI1 TPRKB TRAF2 TRH TRIB3 TRIM35 TRIM47 TRIM56 TRIM8 TRIP10 TRMT1
TRMT10C TRPV3 TSC1 TSC22D1 TSC22D3 TSKU TSPAN4 TSR1 TSR3 TTC17 TTC39B TTC9 TTF1 TTR TTYH2 TUBGCP2 TVP23B TWNK TXNDC12 TXNDC16 TXNIP TXNL4A TXNRD3 UAP1L1 UBA3
UBALD1 UBALD2 UBAP1 UBAP2 UBE2D2 UBE2G1 UBE2Z UBE4B UBL4B UBN1 UBQLN2 UBR4 UCHL3 UHRF2 UNC5B UNC93B1 UPK3B UQCRQ URI1 USP22 USP36 USP39 USP43 UTP15 UTP4
VAMP1 VARS1 VDAC3 VEGFA VEZF1 VGLL4 VHL VILL VLDLR VNN1 VOPP1 VPS18 VPS37B WAC WAPL WARS1 WASHC2C WASHC3 WASHC5 WASL WBP2 WDR19 WDR43 WDR45 WDR54
WDR75 WDR77 WDR81 WDR90 WDTC1 WFIKKN2 WIPI2 XDH XPC XPO5 XPOT XRCC6 XRRA1 YARS1 YBEY YPEL1 YPEL3 YPEL5 YWHAG ZBTB10 ZBTB18 ZBTB21 ZC3HAV1 ZCCHC2 ZDHHC6
ZFAND1 ZFAND2A ZFR ZFYVE9 ZMAT1 ZMIZ1 ZNF180 ZNF250 ZNF346 ZNF516 ZNF598 ZNF605 ZNF608 ZNF622 ZNF639 ZNF655 ZNF740 ZNF827 ZSCAN26 ZXDC ZYG11B ZZZ3
